Activity target analysis, PMC5328670 (Table1)
Homo sapiens, Enrichr library Table Mining of CRISPR Studies

Study: PMC5328670
Set type: hits from tables of published CRISPR screens

Genes (13):
- ACAP3 (ArfGAP with coiled-coil, ankyrin repeat and PH domains 3)
- CARD10 (caspase recruitment domain family member 10)
- COL7A1 (collagen type VII alpha 1 chain)
- E2F2 (E2F transcription factor 2)
- FADS3 (fatty acid desaturase 3)
- FAM3D (FAM3 metabolism regulating signaling molecule D)
- GRK6 (G protein-coupled receptor kinase 6)
- MLLT1 (MLLT1 super elongation complex subunit)
- MYO1E (myosin IE)
- SEC23A (SEC23 homolog A, COPII component)
- SHANK2 (SH3 and multiple ankyrin repeat domains 2)
- SYT11 (synaptotagmin 11)
- TIE1 (tyrosine kinase with immunoglobulin like and EGF like domains 1)
